# tamoxifen DB00675 human GSE4025 sample 2820

Organism: Homo sapiens
Source: Enrichr library Drug Perturbations from GEO
Set type: genes differentially expressed after treatment with a drug or compound
Resource: http://www.ncbi.nlm.nih.gov/geo/

Up-regulated or higher (361):
AARS1, ACTB, ACTG1, ACTN4, ACTR2, ADD3, ADGRG1, AGR2, AKAP1, ALDOA, ANP32B, ANXA9, AP1B1, AP2S1, ARF6, ARL3, ARL6IP1, ARMCX6, ARPC1B, ARPC3, ARPC5L, ARPP19, ASNS, ASPM, ATAD2,
ATF4, ATP1A1, ATP5F1B, ATP5MC3, ATP5MF, ATP5MG, ATP5PF, ATP5PO, ATP6V0B, AURKA, AURKAIP1, B2M, BANF1, BEX3, BLOC1S5, BOLA2, BUB3, CALM2, CALR, CANX, CARHSP1, CCNB1, CCNB2, CCND3, CCNG1,
CCT3, CCT4, CD63, CD9, CDC20, CDC25B, CDC42SE1, CDCA3, CDK1, CDKN3, CEBPB, CERS2, CFL1, CHCHD2, CHPT1, CKAP4, CKAP5, CKS1B, CKS2, CLTC, CMC2, CNOT7, COPB2, COX17, COX6A1,
COX6B1, COX7A2, COX7B, COX7C, COX8A, CSE1L, CSNK2B, CTCFL, CYB5A, CYC1, CYCS, DCTPP1, DDAH1, DDX39A, DHCR7, DHX15, DNAJA1, DNAJC9, DUT, DYNLL1, EBP, EIF1, EIF3CL, EIF4G2, ELF1,
EMP2, ERH, FAM111A, FAM120A, FAU, FKBP4, FLNB, FOLR1, FOXM1, G6PD, GABARAP, GAPDH, GARS1, GDI2, GINS2, GLO1, GLRX5, GLUD1, GMNN, GRHL2, GSTM3, GTF3A, H1-0, H1-10, H2AX,
H2AZ1, H2AZ2, H3-3B, H3P6, H4C3, HACD2, HAX1, HDGF, HIGD2A, HINT1, HLA-C, HMGB1, HMGB2, HMGB3, HMGN2, HNRNPA1P10, HNRNPAB, HNRNPK, HNRNPR, HPRT1, HSP90AA1, HSP90B1, HSPA5, HSPB1, HSPB8,
HSPD1, HSPH1, HUWE1, IARS1, IER3, IGFBP4, ILF2, INPP5A, IRAK1, JAK1, JPT1, JTB, KDELR2, KIF20A, KIF2C, KIF4A, KPNA2, LAPTM4A, LAPTM4B, LASP1, LMNB1, LRP10, LSM3, MAPK6, MAPRE1,
MARCKSL1, MCM3, MCM6, MCM7, MEA1, MIR1244-3, MIR21, MLH1, MORF4L2, MRPL33, MRPL57, MSRB1, MTHFD1, MTHFD2, MXRA5, MYBL2, NBN, NCAPG2, NDUFA1, NDUFA13, NDUFB1, NDUFB4, NDUFC2, NDUFS3, NHERF1,
NOMO2, NONO, NUCKS1, NUCLEOLIN, NUSAP1, OAZ1, ODC1, ORMDL2, PBK, PCBP2, PCLAF, PCNA, PDIA6, PDXDC1, PERP, PFN1, PFN2, PGAM1, PGRMC1, PKM, POLR2J, PPIA, PPIF, PRC1, PRDX4,
PSMA6, PSMB3, PSMB4, PSMD14, PSMD2, PTBP1, PTDSS1, PTGES3, PTMA, PTP4A2, PTTG1, RAB31, RAB5IF, RACGAP1, RAD51C, RAN, RAP1B, RBM47, RBMX, RET, RFC3, RHOA, RNF139, RPA3, RPL23A,
RPL32, RPL36A, RPL36AL, RPL38, RPL39, RPL41, RPS12, RPS17, RPS19, RPS2, RPS20, RPS21, RPS23, RPS26, RPS27, RPS27A, RPS29, RPSA, RRM1, RRM2, SAE1, SCD, SDC2, SEC61A1, SEMA3C,
SET, SF3B5, SH3BGRL3, SHMT2, SLC1A5, SLC25A1, SLC25A3, SLC25A5, SLC38A2, SLC39A6, SLC7A5, SLIRP, SNRNP25, SNRPB, SNRPD2, SNRPG, SPINT2, SRSF1, SRSF2, SSR4, STARD7, SUB1, SYBU, SYNGR2, TACC3,
TAF10, TARS1, TBCA, TCEA1, TENT5A, TFF1, TFF3, TFRC, TK1, TKT, TM7SF2, TMA7, TMBIM6, TMED2, TMEM106C, TMEM164, TMEM248, TMEM258, TOB1, TOMM6, TOP2A, TPBG, TPD52L1, TPI1, TPM1,
TPX2, TRIM28, TRIP12, TRMT112, TRMT5, TSPAN13, TSPAN3, TUBA1B, TUBA1C, TUBB, TUBB4B, TYMS, UBA1, UBA52, UBE2C, UBE2S, UBE2V1, UBL3, UQCR10, UQCR11, UQCRFS1, UQCRH, UQCRQ, UXT, VDAC2,
WWC1, XBP1, XPO1, XRCC5, XRCC6, YBX1, YWHAQ, YWHAZ, ZMYND11, ZNF706, ZWINT

Down-regulated or lower (239):
ABAT, ADIPOR2, ALDH3B2, AMZ2, ANK3, ANXA2, ANXA4, ANXA6, AP2M1, ARL6IP5, ATP5F1A, ATP5F1C, ATP5F1E, ATP5IF1, ATP5PD, ATP6V0D1, BCAS2, BCAS3, BIK, BTF3, BZW1, CALM1, CAP1, CAPNS1, CBX6,
CCT2, CD24, CD47, CDK4, CDKN1A, CETN2, CIB1, CKMT1A, CLU, CNBP, COMT, COXFA4, CREG1, CSRP1, CSTA, CSTB, CTNNA1, CYP4B1, DAP3, DBI, DCPH1, DDIT4, DEGS1, DENND10, DENR,
DHCR24, DKK1, DNAJC12, DNAJC15, DSTN, DUSP2, DYNLT1, ECHS1, EEF1A1, EEF1A1P9, EEF1A2, EEF1B2, EEF1D, EEF1G, EFHD1, EFNA1, EIF3E, EIF3L, EIF4A1, EIF4A2, EIF4B, ENO1, EPCAM, ERP29, ETFA,
FBP1, FKBP3, FLOT1, FTH1, FTH1P5, FTL, FTO, FUT8, GABARAPL2, GATA3, GNG5, GPI, GRN, GTF2IP1, H2AC19, H2AC6, H2BC12L, H2BC21, H2BC5, HEBP1, HSD17B10, HSP90AB1, HSPA1A, HSPA1B, ID1,
ID2, ID3, IDH2, IFI30, IL1R1, JUP, KRT18, KRT19, KRT8, KRT81, LDOC1, LGALS3, LITAF, LOC100507328, LTA4H, MAGED2, MATN2, MDH2, MGST3, MIF, MKNK2, MLPH, MPC2, MT1F, MT1HL1,
MT1X, MT2A, MYL12B, MYL6, NAA10, NACA, NDRG1, NELL2, NFKBIA, NIPSNAP1, NME1-NME2, NOP53, NPTN, NSA2, NVL, OAT, PABPC1, PABPC3, PDCD4, PEBP1, PFDN5, PGK1, PIK3R3, PLEKHF2, PLIN3,
PMP22, POMP, PPA1, PPP1R3C, PPT1, PRDX1, PRDX2, PRR5-ARHGAP8, PSME1, PVALB, RAB6C, RAB9A, RACK1, RAP2C, REEP5, RHOB, RHOC, RLIM, RPL10A, RPL11, RPL12, RPL13, RPL13A, RPL13AP6, RPL14,
RPL15, RPL17, RPL18AP3, RPL21, RPL23, RPL24, RPL27, RPL29, RPL3, RPL31, RPL37, RPL4, RPL5, RPL6, RPL7, RPL9, RPLP0, RPLP1, RPS11, RPS13, RPS14, RPS24, RPS25, RPS27L, RPS3,
RPS3A, RPS4X, RPS5, RPS6, RPS7, RPS8, RPS9, RTL8C, RTN4, S100A10, S100A11, SDC4, SELENBP1, SELENOP, SH3YL1, SKP1, SLC25A6, SNCG, SORD, SPATA2L, SPDEF, SRP14, STEAP3, STK26, TACSTD2,
TBC1D9, TMED3, TMSB10, TMSB4X, TPT1, TRPS1, TSC22D1, TSPYL1, TUBA1A, UBB, UBE2E1, VAMP8, YWHAE, ZNF217

Study: GSE4025
